BRD-K68185022_Ursolic Acid_MCF7_24.0_h_70.07_um
Homo sapiens, Harmonizome dataset LINCS L1000 CMAP Signatures of Differentially Expressed Genes for Small Molecules

Set type: small molecule perturbation
Association: gene-small molecule associations by differential expression of gene following small molecule perturbation
Measurement: gene expression by L1000 assay

Increased expression (52):
1060P11.3 ABCA1 ADGRE5 ANXA1 ATP1B1 BHLHE40 BMP2 CD24 CD44 CEMIP CSGALNACT1 CXCL8 DEFA4 DHRS2 DUSP4 DUSP5 EDEM1 F2RL1 FADS3 FNDC3B FOSL1 GAGE3 HBEGF HMOX1 HS3ST1
IGF2BP3 IGFBP6 JAG1 KLF4 KLF6 MAOB MME MTSS1 MX1 NFE2L3 NTRK2 PLAU PLPP1 RELB RGS2 SIK1 SLC12A2 SLC16A1 SLC7A11 SMAD3 SRGN TCIM TGFA TGFBI TKTL1
TSPAN8 TXNRD1

Decreased expression (32):
- BDH1 (3-hydroxybutyrate dehydrogenase 1)
- BEX1 (brain expressed X-linked 1)
- CA12 (carbonic anhydrase 12)
- CCNG1 (cyclin G1)
- CHMP4A (charged multivesicular body protein 4A)
- CRABP2 (cellular retinoic acid binding protein 2)
- CXCL12 (C-X-C motif chemokine ligand 12)
- DDB2 (damage specific DNA binding protein 2)
- DNAJC12 (DnaJ heat shock protein family (Hsp40) member C12)
- EIF2S1 (eukaryotic translation initiation factor 2 subunit alpha)
- FXYD2 (FXYD domain containing ion transport regulator 2)
- GAS1 (growth arrest specific 1)
- GJA1 (gap junction protein alpha 1)
- H2BC12 (H2B clustered histone 12)
- IGSF3 (immunoglobulin superfamily member 3)
- ISOC1 (isochorismatase domain containing 1)
- KYNU (kynureninase)
- METTL9 (methyltransferase 9, His-X-His N1(pi)-histidine)
- MSRB2 (methionine sulfoxide reductase B2)
- MUC1 (mucin 1, cell surface associated)
- MYH10 (myosin heavy chain 10)
- NHERF1 (NHERF family PDZ scaffold protein 1)
- NME4 (NME/NM23 nucleoside diphosphate kinase 4)
- NUSAP1 (nucleolar and spindle associated protein 1)
- PCLAF (PCNA clamp associated factor)
- PFN2 (profilin 2)
- PODXL (podocalyxin like)
- RAB25 (RAB25, member RAS oncogene family)
- SLC19A2 (solute carrier family 19 member 2)
- SPRY1 (sprouty RTK signaling antagonist 1)
- TBC1D16 (TBC1 domain family member 16)
- UBL3 (ubiquitin like 3)
